# Dimethylnitrosamine

Organism: Homo sapiens
Source: Enrichr library LINCS L1000 Chem Pert Consensus Sigs
Set type: genes differentially expressed after treatment with a drug or compound
Resource: https://maayanlab.cloud/sigcom-lincs/#/Download

Up-regulated or higher (249):
SERPING1, REEP5, GNLY, CALD1, GZMB, FGG, ALOX5, FMO2, TOX, OXSM, GPR37, MSRA, SERPINB4, PON2, KRT10, UBE3C, IRAK3, NDP, S100A7, CXCL5, MDH1, TDO2, LRIG1, MS4A3, PDLIM2,
SEL1L3, MGAM, PPP4R1, FGF13, SYBU, RND3, S100A8, GABRP, CRP, RXYLT1, S100A12, ARG1, TLR1, ASNSD1, CTSC, DRC9, SLC25A14, SPAG6, MAP3K7CL, NES, RARRES1, STEAP3, EIF1AY, NKG7, KIF1B,
RNASE2, CCNA2, PDGFRA, PLBD1, GPR65, C1QB, FNDC3B, CAV1, NEDD9, SERPINB3, ASS1, RIN2, RPS5, TKT, SNX10, TM4SF1, CD53, ELL2, OSMR, HAL, TASOR2, GSTA1, S100A2, CXCL10, GZMH,
RCN2, CD59, RASGRP1, ITK, FTO, ADA2, ELANE, EIF3I, ENPP2, PSMD2, AGTR1, MAMLD1, CX3CR1, ANKRD28, PRF1, EFEMP1, CSTA, PCNA, LMO4, NTS, FCGR3B, HP, GCLM, RNASE3, EPHA3,
CA12, PTGER4, ENO1, CYB5A, ALPL, P2RY13, VPS45, CPB1, RNF167, SMCO4, NSFL1C, CP, FAM3C, ZNF107, FKBP11, SPTSSA, C1RL, DLD, LTF, ERAP2, CHI3L1, AGT, RPP40, SCRG1, HILPDA,
YES1, SCEL, CD163, SSBP2, AKR1B10, BBOX1, HSPA6, LUM, CHI3L2, F2RL1, HOPX, MNDA, VNN2, CYP4B1, SELENOP, CXCL13, RRS1, GBP1, TMEM45A, PTPRZ1, AQP3, NEBL, TLR4, CAV2, ADAMDEC1,
GMDS, KRT17, APEX1, TLR2, C1S, TACSTD2, RIOX2, COL3A1, NREP, TMEM230, MAGEA6, GPR88, TMEM14A, SCN3A, ABT1, SOSTDC1, GPR171, CD2, KRT81, S100A9, TSPAN5, TFPI, GSTA4, OXA1L, AKT1,
RFC2, EXT1, APOBEC3A, CPD, FABP7, CDO1, PLP1, APMAP, TPM4, TRAM1, WDFY3, CST7, FPR1, COG5, GPI, VTCN1, UGP2, ASNS, NRN1, RRP8, CCR5, CD14, ALOX5AP, LAIR1, NAV3,
BCL6, PFN2, CXCL9, LCP2, MTCL1, ARHGEF6, IL32, KRT7, FRY, PITX1, SLPI, PRDX2, CCNB1IP1, KDM5D, ELAVL1, ALB, GZMA, ZYX, PPOX, CITED2, MAGEA11, DLG5, NMB, CLDN1, CIAO3,
CHN1, FLRT3, SLC4A1, CD8A, CLU, NCALD, PRTN3, TUBB, RFC4, MAB21L1, ATP6V0E2, PDZK1IP1, KLHL21, TNC, VSIG4, TMEM47, BPI, MEX3D, MAGEA3, RAF1, PRPS1, ARHGAP29, HPGD, CXCL6

Down-regulated or lower (245):
ABCC4 ABHD6 ACOX2 ACP5 ADO AEBP1 AGR2 ALDH1A2 ANGPTL2 AOC1 APOD APOLD1 AREG ARG2 ASAP2 ASCL1 ATP1B3 BHLHE41 BTG2 CASP10 CCL20 CCNB2 CD93 CDCA4 CDH1
CDHR5 CDK17 CDKN1B CEACAM5 CHFR CHMP4A CLDN3 CLDN5 CLGN COG7 COL16A1 COL17A1 COL2A1 COMP CORO2A CRABP1 CREB3L1 CRISPLD2 CST1 CTSZ CXCL14 CXCL2 CXCL3 CYBA DACH1
DES DPEP1 DPP4 DPT DUSP5 ECM1 EEF1A2 ELN EPCAM ESR1 ESRP1 F7 FABP4 FADS1 FAXDC2 FBLN1 FHL1 FILIP1L FOSB FZD10 G0S2 GALNT6 GAS6 GDF15 GNAQ
GOLGA8H GPA33 GPER1 GPRC5A GREM1 GSN HBEGF HELLS HEPH HERPUD1 HEY1 HSD17B11 HSDL2 HSPA2 HSPB7 ICAM2 ID1 IER5 IFI27 IFI35 IFI6 IFIT1 IFITM1 IFRD2 IL1B
INHBA INPP4B IPO13 IRF7 IRF9 ISG15 ISYNA1 ITGB4 ITM2C JUND KIF14 KLF2 KLK11 KLK2 KLK3 KLK6 LAMP5 LDB3 LGALS1 LGR5 LIMS1 LMOD1 LPCAT1 LRRC15 LYN
MALL MDK MEOX1 MFAP2 MGLL MN1 MSX1 MTMR11 MTR MX1 MXI1 NBL1 NDE1 NDNF NEDD4 NEFH NOSIP NPTX2 NR4A1 NR4A2 NR4A3 NT5E NTM NUSAP1 NXN
OAS1 OAS3 OLFM1 OLFM4 PBX3 PCP4 PCSK5 PDCD4 PDGFRL PDLIM3 PENK PFKL PIEZO2 PIP5K1B PIR PLAC8 PLCB3 PLEKHA5 PLLP PNMA1 PPP1R13B PPP2R5E PRPF4 PRSS8 PTEN
PTP4A3 PWWP3A PYCARD PYGM QPCT QPRT RAB38 RAMP1 RAPGEF3 RASIP1 RBM34 RBP1 RGS10 RGS16 RGS5 RNF144A RNF43 SC5D SCD SCGB1D2 SCGB2A1 SCUBE2 SEMA3C SERINC5 SERPINF1
SFRP4 SIM2 SLC12A7 SLC35D2 SLC37A1 SLC39A8 SLC7A8 SMC1A SMTN SP100 SPINT1 SPOCK1 SPON2 SPRY4 SRC ST6GAL1 ST6GALNAC2 STK10 TDRD7 TFF1 TFF3 TFPI2 TGFA THAP11 THBS4
TIMP3 TM9SF3 TMEM131 TNFAIP3 TNIP1 TNNT1 TOB1 TPBG TSPYL5 TUBB6 TXNDC9 UGCG UGDH VWF WDTC1 ZFHX3 ZNF331 ZNF423 ZNF432 ZNF586
